Organism: Homo sapiens
Source: Harmonizome dataset LINCS L1000 CMAP Chemical Perturbation Consensus Signatures
Set type: small molecule perturbation
Association: gene-small molecule associations by differential expression of gene following small molecule perturbation
Measurement: gene expression by L1000 assay

Increased expression (207):
FPGS RUSF1 MPG NELFB HEMK1 ACTR1B APOA4 CIRBP STAMBP DMBT1 TM4SF20 ARL6IP4 POLR2H TMEM223 CXCL2 CST8 TWF2 PPP4C EMC6 SLC25A11 EN2 CDK10 EIF2B5 RORC CLDN5
CCDC85B YIPF2 RHBG PARL HFE GNG10 BCL7C FAM149B1 FASTK DNAJC24 PRKAG1 GRM4 MACROD1 MRPL2 BCKDHA GFER USE1 CA11 HAUS4 RAB31 ADORA1 RALGDS NFU1 TOR3A APEX2
ATRAID SLC25A24 ICOSLG UBE2I POGLUT2 FAM3A ZNF785 ATPAF2 EGFL7 MRPL12 G0S2 RHOC FPGT TIA1 CTSC NDRG2 CPS1 REX1BD SCAND1 PLCB2 BABAM1 MLST8 AKIP1 LINC00652 CHKB
MAGOHB SNX17 CFH SLC25A12 LSM6 ARFRP1 ETV1 RNASE1 FBXL15 ANAPC2 CYP2A13 DLGAP4 NUCKS1 ABHD17A TFAP4 PYCR3 ADCY3 MRPL20 MVP ARF5 CYP26B1 DHODH WSB1 TSR3 SLC12A4
CTDSP1 TRMT13 VEGFB NHLRC2 MKS1 PAK4 FADD TMC6 SLC1A7 IGF2BP3 CHPF2 ABCA3 CXCL8 OR1G1 SPATA20 CARHSP1 TIMM9 C1orf54 ARSJ BATF ATN1 ETFB TRAPPC3 PACS2 ZIC1
GABRA1 TMEM106B GRIN1 KLHDC3 HEMK2 GRTP1 RNF170 MAPK8IP3 NEUROD1 PCDHGA10 IGFBP4 GNG13 LZTFL1 WDR13 KLHDC4 OSGEPL1 ZNF226 PMVK H1-10 SLC25A30 MRPL9 OXLD1 BOLA1 RPS6KA4 GNG11
DRG2 IFNAR1 ANXA7 VPS72 SENP3 OGFOD3 GABRR2 BTBD2 LTBP4 BIRC5 NAP1L4 DTYMK LSM4 ADGRE2 VIPR2 TSSC4 NSL1 DPH5 TEX13B COX7A1 APBA1 ZNF576 FSTL4 B4GAT1 MTHFR
GCFC2 C17orf75 IL17RC MRPL52 USF2 GTPBP8 RAD51D CCDC90B NUBP2 KCNC4 FHOD1 NXT1 LIMA1 MLX CIAO2B HOXA7 SURF1 SPIDR NPDC1 EYA4 PLA2G4A PTPN2 FARS2 FZD1 CYBC1
LRRC61 TRMU NDUFB5 LRCH3 TELO2 AP4M1 KCNJ9

Decreased expression (183):
IQGAP1, PROSER1, CNOT1, SLC7A1, AARS1, RAPGEF2, SEC31A, CDK7, TOP1, TRIP12, RPGR, SORBS1, RASGRP3, CCNA1, PABPC3, ATP5F1B, KLHL21, ST3GAL6, TKTL1, ACSL6, UBAP2, ZFAND5, RUNDC3B, HECA, ZC3HAV1,
EPRS1, RNF6, HEXIM1, GDF15, MTM1, KCNB1, KCNAB2, ADAR, HLA-DQA1, CDH1, SLC35D1, GLA, HMGB1, HSD17B4, HLA-F, SPAG1, AP3B2, TADA2A, UPF2, YBX1, IK, ZFC3H1, ATXN7, KANK1, CRY2,
USP6NL, GAN, ZNF165, CDKN1A, CPAP, STX3, PPP2R2A, HLA-B, SNRK, HLA-A, PRDX6, OVGP1, GARS1, PPP2CA, CLDN10, RRP1B, HLA-E, PDCD4, KDM6A, ANKHD1, ZNF106, PKD1P1, IL2RG, CDK5R2, IARS1,
RNF10, OSBP, MYCBP2, GFPT1, ANKRD10, AGTPBP1, SPTBN5, NPIPA1, WDR26, MYH15, AQR, GNAS, ATP2A2, MACO1, TARS1, TCP1, USP25, AFF1, FOXO1, GSPT1, ARHGAP32, ACLY, PARP4, AGO2, FBXL7,
ATAD2, PTTG1IP, STK24, DNAJA1, USP9X, GPATCH2, ARFGEF1, BACH2, EFNA1, YY1AP1, CANX, LRRC59, CHD7, JAK1, IFIH1, PSME4, ZNF365, RAPGEF4, TAP1, KLHL18, S100A10, RBBP6, FHOD3, GRN, WNK1,
TRIM26, DTX4, PLEKHM1, SRP14, CREG1, ZC3H13, GCC1, KCNE4, EIF6, PDZD8, SCTR, RRAGA, EGOT, CORIN, GNRH1, SRPK1, ATP6V1C1, GLUD2, HSP90AB1, HMOX1, FAU, ARPC2, TESMIN, DHX57, CUL3,
ZNF34, CDC37L1, RPL21, PITRM1, RNF38, ZBTB39, YTHDC1, HSPH1, XPO7, TSGA10, ABCC5, TULP4, ALKBH1, GJC1, PSG3, ORC1, GCLC, OGA, CD74, RNF103, RSRP1, SYBU, HIVEP1, PIK3CD, RCOR1,
NFYA, HBS1L, MAFB, PRDX1, MARS1, TAF4B, TMEM50A, LCP1

Gene list: BRD-K91876603
